Organism: Homo sapiens
Source: Harmonizome dataset LINCS L1000 CMAP Chemical Perturbation Consensus Signatures
Set type: small molecule perturbation
Association: gene-small molecule associations by differential expression of gene following small molecule perturbation
Measurement: gene expression by L1000 assay

Increased expression (301):
RAC1, EXT1, GABRA4, OTUD4, CYP39A1, LINC00588, CYP3A7, PRPF3, KLF11, GRM7, PRKAR1A, NUP50, ZNF263, PGRMC2, PMCHL1, ZBTB6, IL13RA2, GRM5, BUB3, SLCO1B3, MMP27, TRA2B, REST, LECT2, HNRNPH1,
BDNF, ARNT2, IFNA1, ZNF492, AIRIM, PRR14L, FAM169A, MRM2, MORC3, TMEM39B, ZNF280B, NMU, SPG7, ZNF268, ATG4B, KCNMA1, FOXM1, HSP90B2P, DKC1, RASA1, KPNA6, TAS2R3, ADH6, ARIH2, POU2F3,
DLG2, ZNF214, SEMG1, PTPRK, LUC7L3, BCOR, RPS6KA6, TRPS1, LARP4, AMMECR1, FGF4, USP10, SUPT16H, EIF3B, DDI2, SGCD, RIPOR2, MMP3, ZNF223, PYHIN1, HNRNPA2B1, TNIP3, DIAPH3, GPR17, TRMT5,
DCAF8, SGCG, KIF4A, KIRREL1, RIC3, CSE1L, STK25, SEC14L1P1, EDC4, UBE2Z, RBFOX2, NUP153, PITPNB, PSEN1, UBQLN2, IMMT, EIF4E2, MCM5, RAD21, FGF2, ITIH3, SPP2, HCN4, SMARCA2, ARL15,
PLAAT1, APOOL, NPTX1, SLITRK3, SLCO1B1, PTPN13, PICALM, KIF13A, ZNF174, GYS2, SLC2A2, CSN3, COL6A3, PTDSS1, COX8A, IFNA16, MPL, DGCR8, LPA, DGS2, SEMA3E, PHOX2A, FGFR4, PPP4R2, CCNI,
JARID2, SERPINE2, TSPAN5, TULP2, COL1A2, TMX2, IRF2, TRIM45, GLOD4, ATP5ME, ARFIP1, PRMT8, UBE3A, ITGB5, KCNH1, CDCA8, YTHDF2, LRTM1, THUMPD1, ZNF410, FOXN2, CDH13, UBE2W, ERLIN1, STAG3L4,
IFNA21, ZNF480, IFNA14, CETP, SRD5A1, NSUN7, UNG, IFNA4, CCL23, CYP2C8, ZCCHC2, G3BP1, GREM1, CAMK1G, G3BP2, CYP3A43, GSE1, PRKAB2, AMELX, ASB1, KARS1, PRCC, TUG1, CPEB3, PLPPR1,
MMP16, KCNJ10, YY1AP1, NTNG1, CENPT, GRK3, HNRNPM, BANP, STAG2, MAP3K4, ECM1, PDE2A, SEMA3A, WWP1, SLC16A2, SF3A3, RNF43, PDZRN4, ARL6IP1, CMKLR2, BRD8, COL19A1, FSCN3, ALDH8A1, IMPACT,
CAMSAP2, NUP214, ZNF638, INTS15, RAF1, LBH, TXLNA, ATG10, USP12P1, NFS1, OR7E24, ROBO1, BRD4, ARHGEF12, TUBG2, C1QTNF1, TFAP2A, AFAP1, PEF1, CNKSR2, MORC2, ARHGAP45, ACAP2, ZNF302, ADAM7,
ADD2, COLEC10, CA10, EDDM3B, MICALL2, ZNF674, CSF3R, TAS2R8, RBM22, BCAN, CDK13, SMAD5-AS1, TTI1, IL3, QSOX1, PSG9, U2AF2, HNRNPH2, RBM26, CFAP68, GPX5, GCM2, ZNF532, KRT31, TBX3,
RBM4B, ITIH4, APP, WWP2, GDF3, SPAST, TAT, MAP3K9, SF3A1, UBE2C, LRRC14, MINPP1, NONO, KRTAP4-7, SLC34A1, NHLRC2, FCN2, TNP2, ZNF41, CBX1, RACGAP1, FEN1, LCOR, MYBL1, WAPL,
MBD4, TRPA1, COL1A1, MED14, UQCRB, LPAL2, ANO3, HERC4, PHKA1, AZF1, SLC8A1, NAP1L2, ARSJ, EIF3D, POLR2A, IFNA2, OPN1SW, BCHE, SOCS6, RUNX2, CDON, MIOS, GRIA3, TRIM44, SUSD5,
GPRASP3

Decreased expression (303):
KCNIP2, POM121, HS1BP3, FAM107A, BAG1, RFX2, GLP1R, ESPN, IBA57, WNT8B, WDR48, IGF2-AS, TPPP, PRELID3A, GSN, RAB32, SEMA3B, EPN1, LIPE, CHMP1B, SIT1, B3GNT3, PALLD, MAP1LC3C, ELAVL1,
CAMKMT, MYBPC3, MRAS, STX11, NFKBIL1, BTN2A3P, NOP14-AS1, MORN1, SPEF1, ARHGAP15, PRKCG, IER3IP1, PTCRA, AMDHD2, PEAK1, ARFIP2, SNCAIP, LEP, IGFALS, THTPA, RFC2, CHRNB1, MEGF8, NFKBIA, AKAP4,
CRLF1, VILL, POMC, DCAKD, CRYZL1, DSTN, ZNF428, FBRS, FER, BCL2L11, GUCA1B, UNC45A, CDH22, LRRC23, CYP4F12, TUBA8, KCNQ1DN, SCAND2P, PLCH2, LMX1B, SLC17A5, PHYH, AGPAT2, SLC9D1, GLI1,
SACK1E, NMB, AQP7, PEX5, PDE1B, KLK14, EPAS1, GIPC1, XYLB, ANKRD1, TUSC2, P2RX4, PTPRS, PHF7, ROM1, PYY2, KCNK10, CYP2W1, RASA3, PDIA5, SLC18A3, CDKN2B, NT5C, TAF6L, KANK3,
OSBPL9, ME2, OCA2, A4GALT, HDHD3, RFXAP, CIDEC, PAQR6, GPX3, ABR, SLC7A6, HOXB3, AGPAT3, THEM6, FGF6, NDRG4, C10orf95, BBC3, ASCL1, LARGE1, VPS13D, BATF3, CAPN5, PDLIM1, SLC37A1,
PRNP, DHRS12, HRH2, BTNL3, MYL10, UBTD1, ZNF91, ZBTB7B, MPI, TSPAN31, PYY, RPS6KA3, SRR, GALK1, MC1R, EFEMP2, MIPEP, CENPO, ASAP2, GSDMD, AP1S2, RABAC1, NQO2, HOXC8, OSGIN1,
RCBTB2, LILRB3, CDK18, TFDP2, GEMIN7, TCF15, DNAH3, GATC, THEMIS2, PTGES2, CDKN1C, HOOK2, TNFRSF14, RPL14, FGF17, ZBTB25, PLPP1, ZNF576, ERCC1, MARCHF2, SLC22A7, LRRC42, B3GNT2, TNPO2, RBM17,
SLC6A11, CEBPE, EVL, SLC50A1, ATP2B3, DSC2, ZMYND10, PHYHIP, CAPN11, HDAC11, RNF126P1, PLEKHA4, SOX2, APOO, SIGLEC5, UTRN, APOBEC3F, RAB4A, TOP6BL, GCNT1, ZDHHC24, CNPY4, TYRO3, SEPTIN8, VEGFB,
POLH, TRMO, ERF, CYTH3, MGAT3, GPR135, SH3BP2, STX10, MOSPD3, CHP1, PLP1, IL3RA, COX5A, MYL9, MELTF, ADGRG1, GMDS, R3HCC1, ALDH3B1, CHRNA3, FFAR3, APC2, MXD4, VWA8, CAVIN2,
P3H3, GADD45G, NADSYN1, TCTN2, ZNF556, WHRN, PER1, TGIF2, FABP2, IDH2, DLG4, PMS2P5, DOCK2, TCF3, TNFRSF10C, IER3, PKLR, MYL7, NDUFAF1, LRRN3, LHX1, MADCAM1, TRAK1, PAOX, PPARA,
CFAP298, ABCG4, GET3, RNF208, TUBGCP4, VRTN, PPARG, SLC19A3, PRR7, ENDOG, DOK5, LILRA4, ZNF493, TP53TG5, CYP46A1, PRMT7, CRYGD, IL10RB, DSPP, TSPAN1, SLC4A4, PIGP, PALM, DGCR6L, ITPKC,
IHH, RAB40C, STON1, KCNS1, SOX4, CCL17, CYBA, GPR161, PCDHB11, DLEC1, NPAS1, FARSA, SYT5, MRPS12, SLC41A3, PEX16, CFLAR, ADPRH, LRRC32, CD1B, ARSD, TMEM160, NUDT18, IDUA, HTR3A,
CDS2, RPL39L, CTSS

Set: BRD-K14139166
